Gene list: NUDCD1
Organism: Homo sapiens
Source: Harmonizome dataset CM4AI KOLF21J CRISPRi Gene Perturbation Atlas
Set type: gene perturbation
Association: gene-gene perturbation associations by differential expression of gene A following perturbation of gene B
Measurement: gene expression by RNA-seq
NudC domain containing 1.  (NCBI Entrez Gene Database, 84955)

Increased expression (236):
TSSK6, PPBP, TMEM176B, ADRB2, MUC1, EPPIN, HGD, OSGIN1, CCNB3, NOD2, AZGP1, CELF3, CD19, FAM187B, PLEKHG7, NAPSA, SLC6A4, GPR55, OR52H1, SLC26A4, DUXB, ALOX15, SDR9C7, C8orf48, ADTRP,
FAM90A1, SPP2, RPS6KA4, KCNE2, CD69, SHE, SPINK13, HBZ, BFSP2, SLC37A2, ATOH7, UBA7, OR1L8, DMRTC1B, OLIG2, LRG1, RSPO3, TLX3, GYPB, TAL2, ANKRD34A, CYP4F12, ZNF556, CORO6, NTRK1,
COXFA4L2, TMPRSS3, IQCF2, TRIM31, ZNF729, ASB4, FOXC1, GPR37L1, HTR3E, ABCA9, SYT15, CAPN9, UNC93A, TEKTL1, DPEP2NB, SMIM31, LHFPL7, CFAP276, CFAP206, DNAI7, STYXL2, PLG, RAG2, ASIC3, OR10AG1,
FGFBP1, NXPE1, MAGEB1, PTPRQ, ACTL10, ZNF436, IZUMO4, HHEX, FPR2, FPR1, USH1G, OR2AT4, CXCL16, IL7R, OOSP1, IL1R1, PGA3, S100G, NPFF, MYOT, SLC45A2, TPTE, TLR7, HNF4A, LOC105378220,
ARR3, KRT17, PLA2G4D, APBB1IP, MAGEB17, MUCL1, NUPR1, EVPLL, MUC17, OR1B1, PRSS56, RRH, PRR15L, POU3F3, TEKT5, HTR2A, ZP2, RANBP3L, RAD51AP2, EBLN1, SCML4, MKRN3, DYDC1, ERICH6B, OR56A4,
SMKR1, AKR1B15, TMEM132D, SERINC4, NPPA, NIPAL4, TRIM50, POU3F2, CYP26B1, CD27, CIB3, POU4F2, GPR149, CASQ1, HPGDS, OTOP2, LPO, CLEC2A, TMEM255A, ITGAX, GRM6, FAM9B, ITGA8, SNTN, CD80,
MAGEA2B, KLK6, KLK3, FUT3, DEFB134, SPATA9, CHRNA1, SAMD5, OR56B1, MLC1, AQP1, EPHA5, APOL6, SULT1C3, DDI1, DENND6B, PCDH20, PRCD, TACR3, VPS37C, NUP85, PLD5, CCDC28B, KCNQ4, HAL,
NPIPA5, NUDT15, INPP4A, TTC39B, TAPBPL, RGPD1, NIBAN3, UNC119B, KIAA0586, GPR141, SNED1, ALG2, MTARC1, DIAPH2, GOLGA8B, ZMAT2, RFTN2, SLX4IP, PCNX4, TBCK, DDX6, GADD45B, PGS1, HLA-C, MCM7,
ASCC2, USP9X, PRKCI, GOLM1, WIPI2, NOL3, KNTC1, IRF9, ITIH2, TCF7, DRC2, FBLIM1, GINS2, EDIL3, TRIM45, VWA2, POU3F1, MTUS2, FAM133B, CDADC1, BRSK2, TMEM209, ZNF281, ZNF672, CYRIA,
FKBP10, PIK3C3, CELF1, GOLGA7, TAP1, FNIP2, PCLO, NAA60, RPS9, KDSR, RTN2

Decreased expression (99):
- JSRP1 (junctional sarcoplasmic reticulum protein 1)
- SPI1 (Spi-1 proto-oncogene)
- CNTF (ciliary neurotrophic factor)
- PDCL2 (phosducin like 2)
- C9orf43 (chromosome 9 open reading frame 43)
- SAP25 (Sin3A associated protein 25)
- LMO2 (LIM domain only 2)
- FCN3 (ficolin 3)
- ALG10B (ALG10 alpha-1,2-glucosyltransferase B)
- PTGDS (prostaglandin D2 synthase)
- MMP3 (matrix metallopeptidase 3)
- FGF18 (fibroblast growth factor 18)
- KIF19 (kinesin family member 19)
- ANXA10 (annexin A10)
- DNAH12 (dynein axonemal heavy chain 12)
- PNLIPRP2 (pancreatic lipase related protein 2 (gene/pseudogene))
- EPN3 (epsin 3)
- TRPV2 (transient receptor potential cation channel subfamily V member 2)
- RAPSN (receptor associated protein of the synapse)
- B4GALNT1 (beta-1,4-N-acetyl-galactosaminyltransferase 1)
- TERB1 (telomere repeat binding bouquet formation protein 1)
- LRRK2 (leucine rich repeat kinase 2)
- ZNF575 (zinc finger protein 575)
- BCO1 (beta-carotene oxygenase 1)
- MUC6 (mucin 6, oligomeric mucus/gel-forming (gene/pseudogene))
- SH2D6 (SH2 domain containing 6)
- FAM209A (family with sequence similarity 209 member A)
- TOMM20L (translocase of outer mitochondrial membrane 20 like)
- NPIPA8 (nuclear pore complex interacting protein family member A8)
- ADGRA2 (adhesion G protein-coupled receptor A2)
- NAGLU (N-acetyl-alpha-glucosaminidase)
- CCDC102B (coiled-coil domain containing 102B)
- TMEM74 (transmembrane protein 74)
- CTSB (cathepsin B)
- TAF8 (TATA-box binding protein associated factor 8)
- EFCAB5 (EF-hand calcium binding domain 5)
- GCNT1 (glucosaminyl (N-acetyl) transferase 1)
- VASH1 (vasohibin 1)
- EFNA2 (ephrin A2)
- SMIM1 (small integral membrane protein 1 (Vel blood group))
- WDR5B (WD repeat domain 5B)
- DNAI4 (dynein axonemal intermediate chain 4)
- ZNF283 (zinc finger protein 283)
- PLOD3 (procollagen-lysine,2-oxoglutarate 5-dioxygenase 3)
- ZNF837 (zinc finger protein 837)
- CORT (cortistatin)
- CD248 (CD248 molecule)
- TOR4A (torsin family 4 member A)
- CD38 (CD38 molecule)
- ERG28 (ergosterol biosynthesis 28 homolog)
- NTAN1 (N-terminal asparagine amidase)
- ZNF611 (zinc finger protein 611)
- MCUR1 (mitochondrial calcium uniporter regulator 1)
- NFS1 (NFS1 cysteine desulfurase)
- GALK2 (galactokinase 2)
- SCARB2 (scavenger receptor class B member 2)
- SLC26A2 (solute carrier family 26 member 2)
- H2AC8 (H2A clustered histone 8)
- TCEAL1 (transcription elongation factor A like 1)
- CBX7 (chromobox 7)
- RPSA2 (ribosomal protein SA 2)
- TGFB1I1 (transforming growth factor beta 1 induced transcript 1)
- NUDCD1 (NudC domain containing 1)
- ATXN10 (ataxin 10)
- ADAMTS2 (ADAM metallopeptidase with thrombospondin type 1 motif 2)
- OVCH2 (ovochymase 2)
- LRRC36 (leucine rich repeat containing 36)
- LCP1 (lymphocyte cytosolic protein 1)
- DNAJC21 (DnaJ heat shock protein family (Hsp40) member C21)
- CHD1 (chromodomain helicase DNA binding protein 1)
- LENG9 (leukocyte receptor cluster member 9)
- FAM217B (family with sequence similarity 217 member B)
- ATP1B3 (ATPase Na+/K+ transporting subunit beta 3)
- TCP10L (t-complex 10 like)
- IQCC (IQ motif containing C)
- CSGALNACT1 (chondroitin sulfate N-acetylgalactosaminyltransferase 1)
- CDK1 (cyclin dependent kinase 1)
- STX2 (syntaxin 2)
- SUMF1 (sulfatase modifying factor 1)
- KCNN3 (potassium calcium-activated channel subfamily N member 3)
- MRPL50 (mitochondrial ribosomal protein L50)
- ESRP2 (epithelial splicing regulatory protein 2)
- UFM1 (ubiquitin fold modifier 1)
- SUFU (SUFU negative regulator of hedgehog signaling)
- OSBPL7 (oxysterol binding protein like 7)
- JPT1 (Jupiter microtubule associated homolog 1)
- PSMA5 (proteasome 20S subunit alpha 5)
- RRP8 (ribosomal RNA processing 8)
- ZDHHC13 (zDHHC palmitoyltransferase 13)
- MTMR6 (myotubularin related protein 6)
- MLF1 (myeloid leukemia factor 1)
- CCND2 (cyclin D2)
- HS3ST2 (heparan sulfate-glucosamine 3-sulfotransferase 2)
- DNAJC13 (DnaJ heat shock protein family (Hsp40) member C13)
- CDKL3 (cyclin dependent kinase like 3)
- GDF15 (growth differentiation factor 15)
- CBR3 (carbonyl reductase 3)
- UBE2L3 (ubiquitin conjugating enzyme E2 L3)
- NXN (nucleoredoxin)
